CRCGN014_HEPG2_3H:H20
Homo sapiens, Harmonizome dataset Carcinogenome Chemical Perturbation Carcinogenicity Signatures

5-(4-{2-[methyl(2-pyridinyl)amino]ethoxy}benzyl)-1,3-thiazolidine-2,4-dione 21.82 um perturbation at 3 h in HEPG2 (Carcinogenome)

Set type: small molecule perturbation
Association: gene-small molecule perturbation associations by differential expression of gene following small molecule perturbation
Measurement: gene expression by L1000 assay

Increased expression (35):
- CYCS (cytochrome c, somatic)
- LCN2 (lipocalin 2)
- CARMIL1 (capping protein regulator and myosin 1 linker 1)
- CXCL2 (C-X-C motif chemokine ligand 2)
- TIMP2 (TIMP metallopeptidase inhibitor 2)
- CSK (C-terminal Src kinase)
- CXCR4 (C-X-C motif chemokine receptor 4)
- ANO1 (anoctamin 1)
- CASP2 (caspase 2)
- LPAR2 (lysophosphatidic acid receptor 2)
- DNAJB2 (DnaJ heat shock protein family (Hsp40) member B2)
- KIF20A (kinesin family member 20A)
- GNAI1 (G protein subunit alpha i1)
- TIMM17B (translocase of inner mitochondrial membrane 17B)
- SYNGAP1 (synaptic Ras GTPase activating protein 1)
- EGF (epidermal growth factor)
- SSR3 (signal sequence receptor subunit 3)
- IKBKE (inhibitor of nuclear factor kappa B kinase subunit epsilon)
- NUDT9 (nudix hydrolase 9)
- DDX42 (DEAD-box helicase 42)
- RPP38 (ribonuclease P/MRP subunit p38)
- CHD9NB (CHD9 neighbor)
- TIAM1 (TIAM Rac1 associated GEF 1)
- NPDC1 (neural proliferation, differentiation and control 1)
- CSGALNACT1 (chondroitin sulfate N-acetylgalactosaminyltransferase 1)
- DCAF16 (DDB1 and CUL4 associated factor 16)
- FOXJ1 (forkhead box J1)
- RARRES1 (retinoic acid receptor responder 1)
- SLC25A40 (solute carrier family 25 member 40)
- PDCL3 (phosducin like 3)
- WWC1 (WW and C2 domain containing 1)
- CCT6A (chaperonin containing TCP1 subunit 6A)
- IKZF1 (IKAROS family zinc finger 1)
- CFAP45 (cilia and flagella associated protein 45)
- SRC (SRC proto-oncogene, non-receptor tyrosine kinase)

Decreased expression (25):
ADI1, ISOC1, DNAJA3, CCNB2, TLR4, BLCAP, TLCD3A, SNX11, STAT1, HERPUD1, PAM16, BPHL, E4F1, PECR, RCL1, GNG12, GPR88, RPL18A, NAA60, NRIP1, COA4, UBAP1, NUCB1, MGRN1, CCL4
